# LJP005 HS578T 3H-geldanamycin-3.33

Organism: Homo sapiens
Source: Enrichr library LINCS L1000 Chem Pert
Set type: genes differentially expressed after treatment with a drug or compound
Resource: https://clue.io/

Up-regulated or higher (78):
- CYTIP (cytohesin 1 interacting protein)
- DNAJB9 (DnaJ heat shock protein family (Hsp40) member B9)
- SERP1 (stress associated endoplasmic reticulum protein 1)
- DCN (decorin)
- POU2AF1 (POU class 2 homeobox associating factor 1)
- RGS2 (regulator of G protein signaling 2)
- HSP90B1 (heat shock protein 90 beta family member 1)
- HSPH1 (heat shock protein family H (Hsp110) member 1)
- SPATS2L (spermatogenesis associated serine rich 2 like)
- HERPUD1 (homocysteine inducible ER protein with ubiquitin like domain 1)
- SLC3A2 (solute carrier family 3 member 2)
- STC2 (stanniocalcin 2)
- OSER1 (oxidative stress responsive serine rich 1)
- MSMB (microseminoprotein beta)
- WARS1 (tryptophanyl-tRNA synthetase 1)
- ARHGEF2 (Rho/Rac guanine nucleotide exchange factor 2)
- IGL (immunoglobulin lambda locus)
- S100P (S100 calcium binding protein P)
- HMOX1 (heme oxygenase 1)
- SFTPA2 (surfactant protein A2)
- IGHM (immunoglobulin heavy constant mu)
- IER5 (immediate early response 5)
- HSPA1A (heat shock protein family A (Hsp70) member 1A)
- HSPA5 (heat shock protein family A (Hsp70) member 5)
- BAG3 (BAG cochaperone 3)
- NFIL3 (nuclear factor, interleukin 3 regulated)
- DDIT4 (DNA damage inducible transcript 4)
- PMAIP1 (phorbol-12-myristate-13-acetate-induced protein 1)
- EIF2AK3 (eukaryotic translation initiation factor 2 alpha kinase 3)
- DNAJB2 (DnaJ heat shock protein family (Hsp40) member B2)
- PSAT1 (phosphoserine aminotransferase 1)
- HYOU1 (hypoxia up-regulated 1)
- TRIB3 (tribbles pseudokinase 3)
- YBX3 (Y-box binding protein 3)
- TRA2A (transformer 2 alpha homolog)
- ACSL3 (acyl-CoA synthetase long chain family member 3)
- RSL1D1 (ribosomal L1 domain containing 1)
- XBP1 (X-box binding protein 1)
- CHORDC1 (cysteine and histidine rich domain containing 1)
- SDF2L1 (stromal cell derived factor 2 like 1)
- CKS2 (CDC28 protein kinase regulatory subunit 2)
- GOT1 (glutamic-oxaloacetic transaminase 1)
- PSPH (phosphoserine phosphatase)
- RAD9A (RAD9 checkpoint clamp component A)
- IGKC (immunoglobulin kappa constant)
- BPIFA1 (BPI fold containing family A member 1)
- KRT7 (keratin 7)
- IGHD (immunoglobulin heavy constant delta)
- CHAC1 (ChaC glutathione specific gamma-glutamylcyclotransferase 1)
- HSPA6 (heat shock protein family A (Hsp70) member 6)
- ASNS (asparagine synthetase (glutamine-hydrolyzing))
- IFRD1 (interferon related developmental regulator 1)
- DDIT3 (DNA damage inducible transcript 3)
- INHBE (inhibin subunit beta E)
- HSPA8 (heat shock protein family A (Hsp70) member 8)
- MSLN (mesothelin)
- IGLJ3 (immunoglobulin lambda joining 3)
- IGKV4-1 (immunoglobulin kappa variable 4-1)
- IGKV3-20 (immunoglobulin kappa variable 3-20)
- TSC22D3 (TSC22 domain family member 3)
- CDK2AP2 (cyclin dependent kinase 2 associated protein 2)
- PPP1R15A (protein phosphatase 1 regulatory subunit 15A)
- DNAJB1 (DnaJ heat shock protein family (Hsp40) member B1)
- DEFB1 (defensin beta 1)
- SLC7A11 (solute carrier family 7 member 11)
- SLC38A1 (solute carrier family 38 member 1)
- SFTPB (surfactant protein B)
- AKR1C1 (aldo-keto reductase family 1 member C1)
- DNAJA1 (DnaJ heat shock protein family (Hsp40) member A1)
- CARS1 (cysteinyl-tRNA synthetase 1)
- CYP1B1 (cytochrome P450 family 1 subfamily B member 1)
- NR3C1 (nuclear receptor subfamily 3 group C member 1)
- CDC42EP3 (CDC42 effector protein 3)
- IGLV3-19 (immunoglobulin lambda variable 3-19)
- SHMT2 (serine hydroxymethyltransferase 2)
- COL2A1 (collagen type II alpha 1 chain)
- HSPE1 (heat shock protein family E (Hsp10) member 1)
- CRELD2 (CRELD disulfide isomerase 2)

Down-regulated or lower (36):
- CXCL8 (C-X-C motif chemokine ligand 8)
- CKB (creatine kinase B)
- GAS1 (growth arrest specific 1)
- ALOX5AP (arachidonate 5-lipoxygenase activating protein)
- BMP2 (bone morphogenetic protein 2)
- CXCL14 (C-X-C motif chemokine ligand 14)
- HOXA5 (homeobox A5)
- IER3 (immediate early response 3)
- BST2 (bone marrow stromal cell antigen 2)
- VGLL4 (vestigial like family member 4)
- PI3 (peptidase inhibitor 3)
- ZFP36L2 (ZFP36 like 2 zinc finger CCCH-type)
- STC1 (stanniocalcin 1)
- PIM1 (Pim-1 proto-oncogene, serine/threonine kinase)
- FHL1 (four and a half LIM domains 1)
- MMP9 (matrix metallopeptidase 9)
- MGP (matrix Gla protein)
- HES1 (hes family bHLH transcription factor 1)
- TNC (tenascin C)
- NFKBIA (NFKB inhibitor alpha)
- EEF1A2 (eukaryotic translation elongation factor 1 alpha 2)
- GAL (galanin and GMAP prepropeptide)
- CCNF (cyclin F)
- OLFM4 (olfactomedin 4)
- TGFBR3 (transforming growth factor beta receptor 3)
- ASPH (aspartate beta-hydroxylase)
- FOSL1 (FOS like 1, AP-1 transcription factor subunit)
- PDGFD (platelet derived growth factor D)
- AREG (amphiregulin)
- TIPARP (TCDD inducible poly(ADP-ribose) polymerase)
- FZD7 (frizzled class receptor 7)
- TYRP1 (tyrosinase related protein 1)
- NRN1 (neuritin 1)
- CXADR (CXADR cell adhesion molecule)
- SFRP1 (secreted frizzled related protein 1)
- STON1 (stonin 1)
